BRD-K81473043_-666_HEPG2_6.0_h_0.35_um
Homo sapiens, Harmonizome dataset LINCS L1000 CMAP Signatures of Differentially Expressed Genes for Small Molecules

Set type: small molecule perturbation
Association: gene-small molecule associations by differential expression of gene following small molecule perturbation
Measurement: gene expression by L1000 assay

Increased expression (54):
- HSPH1 (heat shock protein family H (Hsp110) member 1)
- HSPB1 (heat shock protein family B (small) member 1)
- TNNT1 (troponin T1, slow skeletal type)
- RGS3 (regulator of G protein signaling 3)
- CBS (cystathionine beta-synthase)
- TARS1 (threonyl-tRNA synthetase 1)
- NPIPB3 (nuclear pore complex interacting protein family member B3)
- SLC7A1 (solute carrier family 7 member 1)
- TUSC3 (tumor suppressor candidate 3)
- COL1A1 (collagen type I alpha 1 chain)
- NRIP1 (nuclear receptor interacting protein 1)
- MDK (midkine)
- HYOU1 (hypoxia up-regulated 1)
- MARS1 (methionyl-tRNA synthetase 1)
- NXN (nucleoredoxin)
- KLK10 (kallikrein related peptidase 10)
- CADM1 (cell adhesion molecule 1)
- CRABP2 (cellular retinoic acid binding protein 2)
- RGS10 (regulator of G protein signaling 10)
- AUTS2 (activator of transcription and developmental regulator AUTS2)
- SPINK1 (serine peptidase inhibitor Kazal type 1)
- SERPINH1 (serpin family H member 1)
- VPS28 (VPS28 subunit of ESCRT-I)
- SLC7A11 (solute carrier family 7 member 11)
- CHAC1 (ChaC glutathione specific gamma-glutamylcyclotransferase 1)
- HSPA1A (heat shock protein family A (Hsp70) member 1A)
- THBS1 (thrombospondin 1)
- COL6A1 (collagen type VI alpha 1 chain)
- 1060P11.3
- ENPP1 (ectonucleotide pyrophosphatase/phosphodiesterase 1)
- DDIT3 (DNA damage inducible transcript 3)
- COL5A2 (collagen type V alpha 2 chain)
- CEP15 (centrosomal protein 15)
- NIBAN1 (niban apoptosis regulator 1)
- CAP2 (cyclase associated actin cytoskeleton regulatory protein 2)
- ASNS (asparagine synthetase (glutamine-hydrolyzing))
- HSPA6 (heat shock protein family A (Hsp70) member 6)
- IFI44 (interferon induced protein 44)
- THBS4 (thrombospondin 4)
- SELENOW (selenoprotein W)
- SNX7 (sorting nexin 7)
- DDIT4 (DNA damage inducible transcript 4)
- COL5A1 (collagen type V alpha 1 chain)
- SST (somatostatin)
- NRCAM (neuronal cell adhesion molecule)
- HSP90AB1 (heat shock protein 90 alpha family class B member 1)
- MLPH (melanophilin)
- GARS1 (glycyl-tRNA synthetase 1)
- FLRT2 (fibronectin leucine rich transmembrane protein 2)
- YARS1 (tyrosyl-tRNA synthetase 1)
- GMPR (guanosine monophosphate reductase)
- TXNIP (thioredoxin interacting protein)
- HSPA8 (heat shock protein family A (Hsp70) member 8)
- CLIC5 (CLIC family member 5)

Decreased expression (43):
- ADD3 (adducin 3)
- BRCA1 (BRCA1 DNA repair associated)
- C11orf71 (chromosome 11 open reading frame 71)
- CA12 (carbonic anhydrase 12)
- CCL18 (C-C motif chemokine ligand 18)
- CDC42 (cell division cycle 42)
- CRIP1 (cysteine rich protein 1)
- DHFR (dihydrofolate reductase)
- EIF5 (eukaryotic translation initiation factor 5)
- ERBB2 (erb-b2 receptor tyrosine kinase 2)
- GATM (glycine amidinotransferase)
- GM2A (ganglioside GM2 activator)
- GNAS (GNAS complex locus)
- GPM6A (glycoprotein M6A)
- GPX3 (glutathione peroxidase 3)
- GRB14 (growth factor receptor bound protein 14)
- IDH1 (isocitrate dehydrogenase (NADP(+)) 1)
- IER3 (immediate early response 3)
- ITGA6 (integrin subunit alpha 6)
- LMO2 (LIM domain only 2)
- LTF (lactotransferrin)
- MAGEA12 (MAGE family member A12)
- MAGEA3 (MAGE family member A3)
- MAGEA6 (MAGE family member A6)
- MAP4K4 (mitogen-activated protein kinase kinase kinase kinase 4)
- MCOLN1 (mucolipin TRP cation channel 1)
- MYH11 (myosin heavy chain 11)
- NFKBIA (NFKB inhibitor alpha)
- NPRL2 (NPR2 like, GATOR1 complex subunit)
- PEBP1 (phosphatidylethanolamine binding protein 1)
- PIP (prolactin induced protein)
- PLAAT3 (phospholipase A and acyltransferase 3)
- PLAT (plasminogen activator, tissue type)
- RAD23B (RAD23 nucleotide excision repair protein B)
- RARRES1 (retinoic acid receptor responder 1)
- SCGB2A2 (secretoglobin family 2A member 2)
- SLC1A1 (solute carrier family 1 member 1)
- SORBS3 (sorbin and SH3 domain containing 3)
- SOX4 (SRY-box transcription factor 4)
- TAGLN (transgelin)
- TCTA (T cell leukemia translocation altered)
- TFPI (tissue factor pathway inhibitor)
- TMT1A (thiol methyltransferase 1A)
